CRCGN010_HEPG2_24H:J06
Homo sapiens, Harmonizome dataset Carcinogenome Chemical Perturbation Carcinogenicity Signatures

2-methyl-2-[4-(1,2,3,4-tetrahydro-1-naphthalenyl)phenoxy]propanoic acid 0.66 um perturbation at 24 h in HEPG2 (Carcinogenome)

Set type: small molecule perturbation
Association: gene-small molecule perturbation associations by differential expression of gene following small molecule perturbation
Measurement: gene expression by L1000 assay

Increased expression (29):
NMU, SYNE2, LCN2, HERC6, CHN1, GSTZ1, MCOLN1, MLLT11, BAX, NOSIP, CCL2, EVL, EPN2, CEBPZ, MICALL1, CCNA1, LOC122526780, AAMP, DIPK1A, PFKL, MAST2, CCNF, FAM131A, GPER1, CRTAP,
VGLL4, EZH2, CD40, ATP6V1E1

Decreased expression (31):
ST6GALNAC2, ZNF586, BLCAP, HSD17B11, IARS2, TLCD3A, CD320, PCNA, OXA1L, HERPUD1, TLR4, XPO7, PCCB, GTPBP8, EIF5, SNX11, DDX3Y, FOS, WASHC4, MAP4K4, FGFR4, LSM1, SCGB1D2, TNF, ASB9,
RASL11B, LOC107985101, PCF11, MRPL48, CEMIP, DBF4B
